Gene list: KAT7
Species: Homo sapiens
Database: Harmonizome dataset LINCS L1000 CMAP CRISPR Knockout Consensus Signatures
Description: K(lysine) acetyltransferase 7.  (NCBI Entrez Gene Database, 11143)
Link: https://ncbi.nlm.nih.gov/gene/11143
Set type: gene perturbation
Association: gene-gene associations by differential expression of gene A following perturbation of gene B
Measurement: gene expression by L1000 assay

Increased expression (250):
IFI27, MAP7, SNAP25, CA2, ATP6V1D, TENT5A, ISG20, XIC, LGALS3BP, RNF167, PCDH9, CHGB, GNAS, ISG15, IFI6, TNFAIP3, QPCT, TAP1, TFF1, SMC1A, TFPI2, MX1, IFIT1, SYT1, MKNK2,
NRN1, CDC25B, CEACAM5, KCNJ16, CCNG1, GOLGA8H, ZC3HAV1, IFIT3, CXCL14, PDZK1IP1, VSNL1, AKR1B10, EIF2S3, CAPN3, HERC6, SP110, GREB1, PI3, HSPA2, GAL, CDKN1A, MBD1, ASS1, VCL, MT1X,
OAS3, IFITM1, MTIF2, GRIA2, OAS1, TNFRSF10B, PTCH1, IRF9, DNAJC12, ZFP36L2, DEFB4A, IRS2, ZNF721, HLA-B, SEMA5A, SPINK2, AQP1, FGF13, RIGI, STX16, COCH, WDR45, USP9X, RET, ABLIM1,
HMBOX1, GPM6B, RCAN1, TUBB6, TRIP6, WARS1, CNTN1, PIP5K1B, TCF7, OXA1L, UCHL1, ITM2A, CPE, IFI44L, NKX2-2, HLA-E, RPS17, MFSD12, ZNF160, GPA33, SGK1, OAS2, WIF1, IMPDH2, ARHGAP17,
IGSF1, NOTCH2NLA, RNASET2, PCSK1, DHTKD1, IER5, ITPRID2, PLSCR3, MT1H, SNHG32, PABPC4, HLA-F, SLC67A1, AHCY, OXTR, MT1HL1, CEP15, GDF15, MT2A, TNIP1, SCGB2A2, SERPINI1, RELB, STAT1, DUSP5,
GAPDH, CXCL5, INSR, MACF1, CDC20, NEFH, RRAGD, H2AC6, LAMC2, ACTMAP, NTS, ZMAT3, CHMP4A, HERC5, COL9A3, MT1F, GSTP1, IRF7, AFF1, HLA-A, TAC1, ELOVL1, CXCL8, BEX1, MSX1,
HLA-C, VLDLR, IFIT2, SEZ6L2, HMG20B, SLC39A14, DNMT3B, CGA, SELL, ZC3H12A, PSMD4, GCC2, KIF3B, JAM3, CALCOCO2, DDX3X, BASP1, CNOT4, HTATIP2, MYO1C, PHIP, LOC283683, RETREG1, HNRNPA1, SLC2A1,
CST1, ATP10B, TPD52, RPS27L, ATP9A, FA2H, MTCL1, SLC46A3, PSMB9, GOLGA8A, NR3C1, BRD4, ZRSR2, OFD1, NTRK2, PARP12, EDN3, ADM, S100A7, ABCA5, KLK10, HECA, CDH17, UBB, RPL36,
FBXW12, GLDC, ZMYND8, HEY1, ABHD4, MT1G, ORAI3, CASP10, PSMB8, MAP3K5, TPP1, TIMM9, LETMD1, STK10, NAB1, EEIG1, MVP, SNCA, GJA1, FXR1, MARF1, ALCAM, HSPB8, ECM1, ABCA12,
PBXIP1, MMP3, SMARCA1, CH25H, PTHLH, TAF10, CRABP1, FCMR, CHI3L2, FAXDC2, SPON2, RND3, SULT1C2, DLK1, LAMB1, PRAME, RASSF2, ZBTB38, SCUBE2, DNAJB2, GM2A, GOLGB1, H2BC5, CALML3, FBXW4

Decreased expression (249):
RPS4Y1, WDR7, KDM5D, EIF1AY, KRT19, KCTD12, NFATC3, SLIT2, EFEMP1, THBS1, DDX3Y, TLR4, SSBP2, PDGFC, SAMSN1, ASPN, ARHGDIB, EMP1, MAMLD1, IGFBP2, CREB1, CD9, EREG, CYP1B1, POSTN,
CD14, COL3A1, TMPRSS4, PLCB1, DAPK1, ARPP19, MS4A4A, MECOM, CHI3L1, PRKAR2B, MEIS2, GCHFR, USP9Y, HLA-DQA1, POLE2, PKIA, ADH1B, RNASE1, CYP4B1, VSIG4, CTSH, FCGR2B, THAP12, ANPEP, TIMP3,
RTN1, TBC1D9, S100A2, DCN, GAS1, CSTA, CRIP2, GOLT1B, BGN, TNS3, H1-0, LYZ, SUMO3, TACSTD2, CP, CRLF1, LMAN1, S100A9, SRGN, KRT15, TNNI2, PLA2G7, NPM3, MAD2L1, FPR3,
COL6A3, C7, FMO3, C1QA, KRT13, TMEM14A, RECQL, FABP4, RAD51AP1, NUSAP1, TMSB15A, HMGB2, FBLN1, ADAM9, CCR1, CCN2, LCP1, CLEC7A, ITGBL1, DCK, ACSL3, H1-10, C5AR1, LEPR, MED21,
SIVA1, CD163, PIGN, NELL1, PTMS, KRAS, EYA2, NOTCH1, AHR, TSPAN4, YEATS4, GTF2A2, AEBP1, ENO2, STAB1, NR2F1, DENND1B, AURKB, LTBP1, PLEKHF2, BAD, RARRES2, PLK1, SLC43A3, CTSZ,
INSIG1, S100A8, ACTL6A, TXNL1, COLEC12, ITGB2, METRN, PCNA, BHLHE41, DUSP11, TAGLN, C1QB, COMP, SELENOW, TMEM267, ZNF423, COL5A1, EHF, SORBS2, CDH3, ELN, TNNT1, ENC1, MGP, RNF139,
PSCA, VTCN1, NREP, ZFPM2, CILP, MCTP1, SELENOP, BIRC5, PLBD1, ITGAE, MB, KLHDC3, PTGIS, MPZL2, PPP1R13B, SQLE, NUPR1, FLNA, FGFR3, AIMP1, DOCK4, SDC2, ICAM2, ALOX5AP, GNG10,
IRAK3, CEL, SERPINF1, SULF1, MUC16, RUVBL1, EPHX1, MUC5B, ADCY7, LRRC40, SEC24D, HSPA13, TFRC, CYBB, SLC30A5, DCXR, LYPLA1, SDHAF3, UBE2E3, FBXO3, CHST15, DOK5, IL7, IGFBP1, ZCCHC2,
MPC2, CD86, ALDH1A1, DPYD, RPRD1A, HOXB6, CENPM, TBCCD1, ADIPOQ, SNRPB, ZFP36L1, TFAM, AK1, SLC25A32, SETBP1, FXYD6, CETN2, GCK, TLR1, SRI, HAMP, PPP1R3C, TMEM70, HOXB2, CPB2,
PYROXD1, COX7A1, TTTY15, COXFA4L2, TMEM231, UBE2N, CUEDC1, HNMT, TMEM160, MAGOHB, NIP7, ACSL4, HES1, SIX2, SMCO4, MAOA, TPI1, DEPP1, NEK2, KHDRBS3, RP2, ABCD3, PLN, PSMD10
